LEDGF_KD_GDS1580_249_human_293T cells
Homo sapiens, Harmonizome dataset GEO Signatures of Differentially Expressed Genes for Gene Perturbations

Study: GDS1580
Link: http://www.ncbi.nlm.nih.gov/geo/query/acc.cgi?acc=GDS1580
Set type: gene perturbation
Association: gene-gene associations by differential expression of gene A following perturbation of gene B
Measurement: gene expression by microarray

Increased expression (176):
GCHFR, RNF169, SURF2, SMIM11, LINC01419, DLL1, MATR3, PDCD2, LOC101928580, CRTC2, MSTN, AKAP7, IL26, PEX16, PI15, TTN-AS1, PARL, CRLF1, PEMT, KIF24, FBXW8, PCDH19, DUSP12, NUP133, MOB1B,
CDKN3, PLA1A, UBE2Q1, KNSTRN, COX19, ZNF831, SLC39A1, FNDC1, GRPEL1, HDAC1, ZRANB2, FBXW11, EIF2AK2, FGFR3, ACTL6A, GNB4, SMIM17, GNPTG, GPLD1, PCSK6, NAGA, TMEM132D-AS1, CERS1, CDK2AP1, QPCTL,
NAT16, RPLP2, PLCB3, LOC284244, WDHD1, PERM1, MAP7D2, SC5D, CLK2, IREB2, MAP3K21, TTC1, FAM78A, EIF3I, CYTL1, TMEM203, LOC101928401, PTEN, TOMM20, ZNF324, MRPS28, DPPA3, DHRS2, PSG7, SVIP,
LOC388692, CD28, PIGK, ITLN1, PLCXD3, DHX8, FLII, LOC101929284, MLF2, TNMD, F8, C22orf39, ENTR1, AK4, CCM2, POLR2H, FGF13, STRA6, SIAH3, MT-ND2, MAGOH, LOC101927746, C1QTNF12, FBXO25, IGFBP7-AS1,
MPHOSPH8, DNAJB7, OXA1L, ZFP69, MAFG, LINC00668, CD101, PPM1K, GZMM, DHRS12, SNX13, SERPINF2, MACROH2A2, ATOH7, FLRT2, NUTM1, PIAS1, CCSAP, LOC101927709, CELA2A, CDK5RAP2, APOBEC1, ACSL4, MAPT-AS1, LOC646934,
STOML2, RETREG2, PRKCA, TMEM120A, ARID1A, OXGR1, SLU7, AOAH, DISP3, UNC45A, CXXC1, EIF4E2, NOTUM, DSCR8, FCN3, LINC00494, LOC101927587, GPR50, PLPPR5, SYT3, TMEM132E, TUBB, RD3, NUP85, BAP1,
LOC642426, TRIB2, MYCBP, FADS1, SLC66A1, INTS4, TYRO3P, NEK10, CCDC144A, LINC01600, NOTCH2NLA, SNRNP200, SLC24A4, ULBP3, CIPC, DSEL, RBM12B, CILK1, YWHAH, PPL, KCMF1, NAA60, BEX5, TSPO2, BMP5,
LOC389906

Decreased expression (308):
ABCB6, ABLIM3, ABR, ACKR5, ACSS3, ADAP2, ADGRF2P, AFM, ALDH1A1, ALDH1A3, ANXA10, APP, ARF1, ARFGEF2, ASB7, ASGR1, ATP6V1C2, AZGP1P1, BEST3, BFSP1, C3AR1, CACNA2D3, CARD16, CCDC110, CCDC125,
CCDC26, CCDC68, CCR10, CD109, CDC14C, CDH7, CELF3, CERS4, CFAP95-DT, CHAC1, CIC, CLASP1, CLCC1, CLDN23, CLIC3, CMA1, CMKLR2-AS, CNTN3, COL5A1, COL9A3, CRIP3, CRYGA, CSPG4, CYBA, CYREN,
CYS1, DAP, DDX53, DEFB114, DIAPH1, DLG1-AS1, DNAJC10, DTX3L, DUSP1, DUSP2, EGFLAM, EIF4G2, ENO2, EPS15, ETAA1, EVI2A, EXOC1, FBLN2, FBLN5, FGD5-AS1, FGR, FLJ30679, FLNC, FLYWCH1, GAL3ST1,
GALNT6, GCM1, GCM2, GET4, GFI1, GJB2, GMPR, GNE, GNG11, GPR65, GPSM3, GPX3, GRK4, H2BC13, HDHD3, HLA-DPA1, HMCN1, HNRNPK, HOXB-AS4, HS6ST1, HSD17B2, HSPB1, HTRA4, IFNA1, IFNA2,
IGFBP4, IGHV5-78, IL15RA, IL17F, IL20RB, INA, INSIG2, IPO13, IYD, KCNV1, KDM5D, KIAA1654, KLK12, KRT72, KRTAP2-1, LCP1, LDB2, LINC00305, LINC00558, LINC00605, LINC00963, LINC01139, LINC01214, LINC01442, LINC01816,
LIPG, LOC100130232, LOC100131541, LOC100288656, LOC100505718, LOC100506207, LOC100506476, LOC100507630, LOC101926960, LOC101927650, LOC101927787, LOC101928273, LOC101928418, LOC101928505, LOC101928535, LOC101928751, LOC101929570, LOC151760, LOC220077, LOC283516, LOC283713, LOC283861, LOC286177, LOC400541, LOC400958,
LOC646484, LOC728868, LOC729970, LOC730202, LOXL1, LRRC2-AS1, LRRC3B, LRRC57, LUM, LUZP4, MAGEB6, MALRD1, MAPRE1, MARCKSL1, MATN3, MCCC2, MDK, MEGF10, MFAP2, MGARP, MLNR, MRPL21, MRPL42, MTTP, MYH13,
MYH16, MYOT, NDUFS6, NIBAN1, NKAPP1, NKX2-3, NLRC4, NLRP13, NMU, NORAD, NPCDR1, NPHS2, NPNT, NPR1, NUP210L, NYNRIN, OIP5, OLAH, OLFML2A, OR2F2, OR2H1, OR52K3P, OR5K1, OR7A10, OTX2,
PCDH11Y, PDGFB, PHF11, PKIB, PLAAT3, PLAT, PLPP5, PPM1J, PRPF38A, PRRX1, PTGER2, PTPRD-AS1, PXDNL, QPCT, RAB11FIP1, RALGAPB, RASL10B, RERG, RFPL1S, RGS13, RLBP1, RNF148, RNPS1, RPS6KA3, RPS6KB1,
RPTN, RREB1, RXRA, S100A2, SDR39U1, SDSL, SELENOM, SERPINF1, SERPING1, SFTA3, SGCZ, SHD, SKIDA1, SLC16A5, SLC22A5, SLC2A10, SLC60A2, SLPI, SMARCD3, SMIM29, SMTNL2, SOSTDC1, SPAG6, SPAG9, SPARC,
SPG7, SPINK2, SPINK7, SPRED3, SPRR2C, SPSB4, SRXN1, ST18, SUSD1, SYCE3, SYK, SYS1, TAF7, TARDBP, TAS1R2, TAS2R14, TCEA3, TCEAL7, TECR, TEKT1, TEX264, TFPI2, TGFB1I1, TMEM178A, TMT1A,
TNFRSF10D, TNN, TPP2, TRHDE-AS1, TTC29, TVP23A, TXK, TXLNB, UBE2E2-DT, UBE2W, UBL7-DT, UGT2B4, USP24, VTA1, WDR33, WSCD1, XKR4, YARS1, YPEL4, YWHAQ, YY1, ZDHHC15, ZFP64, ZNF132, ZNF197,
ZNF268, ZNF29P, ZNF445, ZNF484, ZNF674, ZNF705G, ZNF81, ZNF83
